Gene list: CPC006 THP1 6H-15-deoxy-?12,14-prostaglandin j2-10.0
Species: Homo sapiens
Database: Enrichr library LINCS L1000 Chem Pert
Set type: genes differentially expressed after treatment with a drug or compound
Resource: https://clue.io/

Up-regulated or higher (124):
- SLC25A13 (solute carrier family 25 member 13)
- TG (thyroglobulin)
- COL11A2 (collagen type XI alpha 2 chain)
- CLDN7 (claudin 7)
- EIF4B (eukaryotic translation initiation factor 4B)
- DKK3 (dickkopf Wnt signaling pathway inhibitor 3)
- CAPN11 (calpain 11)
- KIF5C (kinesin family member 5C)
- DKFZP434A062 (uncharacterized LOC26102)
- ADH5 (alcohol dehydrogenase 5 (class III), chi polypeptide)
- CCL25 (C-C motif chemokine ligand 25)
- FAM120A (family with sequence similarity 120 member A)
- RITA1 (RBPJ interacting and tubulin associated 1)
- CDHR1 (cadherin related family member 1)
- KLHL27 (kelch like family member 27)
- ITGA8 (integrin subunit alpha 8)
- CFH (complement factor H)
- UBQLN2 (ubiquilin 2)
- RABL6 (RAB, member RAS oncogene family like 6)
- ERG (ETS transcription factor ERG)
- RETREG2 (reticulophagy regulator family member 2)
- PXDC1 (PX domain containing 1)
- AKAP9 (A-kinase anchoring protein 9)
- EP300 (EP300 lysine acetyltransferase)
- ANXA2P1 (annexin A2 pseudogene 1)
- STX1A (syntaxin 1A)
- LAMB4 (laminin subunit beta 4)
- PTPRJ (protein tyrosine phosphatase receptor type J)
- ERLIN1 (ER lipid raft associated 1)
- EFNB2 (ephrin B2)
- ANKRA2 (ankyrin repeat family A member 2)
- CCL17 (C-C motif chemokine ligand 17)
- TJAP1 (tight junction associated protein 1)
- DDX18 (DEAD-box helicase 18)
- HNRNPH2 (heterogeneous nuclear ribonucleoprotein H2)
- PRKX (protein kinase cAMP-dependent X-linked catalytic subunit)
- CHAF1B (chromatin assembly factor 1 subunit B)
- C11ORF48
- CCDC144A (coiled-coil domain containing 144A)
- FAM131B (family with sequence similarity 131 member B)
- HSPA1L (heat shock protein family A (Hsp70) member 1 like)
- EMILIN1 (elastin microfibril interfacer 1)
- BAX (BCL2 associated X, apoptosis regulator)
- AFF1 (ALF transcription elongation factor 1)
- C5 (complement C5)
- VWA7 (von Willebrand factor A domain containing 7)
- SYNGR3 (synaptogyrin 3)
- KNL1 (kinetochore scaffold 1)
- CRELD2 (CRELD disulfide isomerase 2)
- PHKA1 (phosphorylase kinase regulatory subunit alpha 1)
- EMC7 (ER membrane protein complex subunit 7)
- AAK1 (AP2 associated kinase 1)
- ANKRD12 (ankyrin repeat domain 12)
- DDX28 (DEAD-box helicase 28)
- ANXA2P2 (annexin A2 pseudogene 2)
- INF2 (inverted formin 2)
- GGCX (gamma-glutamyl carboxylase)
- AMZ2 (archaelysin family metallopeptidase 2)
- HSP90B1 (heat shock protein 90 beta family member 1)
- SLC27A3 (solute carrier family 27 member 3)
- DTL (denticleless E3 ubiquitin protein ligase adapter)
- MARS1 (methionyl-tRNA synthetase 1)
- CASKIN2 (CASK interacting protein 2)
- PTK2B (protein tyrosine kinase 2 beta)
- PRX (periaxin)
- DICER1 (dicer 1, ribonuclease III)
- MAN2B1 (mannosidase alpha class 2B member 1)
- CNTN1 (contactin 1)
- LOXL1 (lysyl oxidase like 1)
- TCF3 (transcription factor 3)
- LOC145678
- SPACA9 (sperm acrosome associated 9)
- HSPH1 (heat shock protein family H (Hsp110) member 1)
- DNTTIP2 (deoxynucleotidyltransferase terminal interacting protein 2)
- GPC1 (glypican 1)
- LIN7A (lin-7 cell polarity scaffold A)
- IFNGR1 (interferon gamma receptor 1)
- TCP11L1 (t-complex 11 like 1)
- PLS1 (plastin 1)
- BAP1 (BRCA1 associated deubiquitinase 1)
- HUS1 (HUS1 checkpoint clamp component)
- CDH3 (cadherin 3)
- CCNB1 (cyclin B1)
- GPATCH1 (G-patch domain containing 1)
- AASS (aminoadipate-semialdehyde synthase)
- SMC1A (structural maintenance of chromosomes 1A)
- CHD5 (chromodomain helicase DNA binding protein 5)
- STIMATE (STIM activating enhancer)
- ESR1 (estrogen receptor 1)
- HUNK (hormonally up-regulated Neu-associated kinase)
- AGPAT2 (1-acylglycerol-3-phosphate O-acyltransferase 2)
- PKP3 (plakophilin 3)
- USP15 (ubiquitin specific peptidase 15)
- CHD1L (chromodomain helicase DNA binding protein 1 like)
- RFC2 (replication factor C subunit 2)
- PHGDH (phosphoglycerate dehydrogenase)
- ZNF586 (zinc finger protein 586)
- CNGB3 (cyclic nucleotide gated channel subunit beta 3)
- AGER (advanced glycosylation end-product specific receptor)
- BSPRY (B-box and SPRY domain containing)
- EXT1 (exostosin glycosyltransferase 1)
- AKAP13 (A-kinase anchoring protein 13)
- COL4A3 (collagen type IV alpha 3 chain)
- XK (X-linked Kx blood group antigen, Kell and VPS13A binding protein)
- IGHM (immunoglobulin heavy constant mu)
- ING1 (inhibitor of growth family member 1)
- SRC (SRC proto-oncogene, non-receptor tyrosine kinase)
- CLEC16A (C-type lectin domain containing 16A)
- LDLRAP1 (low density lipoprotein receptor adaptor protein 1)
- ARHGEF16 (Rho guanine nucleotide exchange factor 16)
- AKAP8L (A-kinase anchoring protein 8 like)
- PPAN (peter pan homolog)
- MELK (maternal embryonic leucine zipper kinase)
- CLN3 (CLN3 lysosomal/endosomal transmembrane protein, battenin)
- PHKB (phosphorylase kinase regulatory subunit beta)
- NTRK2 (neurotrophic receptor tyrosine kinase 2)
- AURKA (aurora kinase A)
- TMEM258 (transmembrane protein 258)
- EDA (ectodysplasin A)
- NREP (neuronal regeneration related protein)
- ANXA11 (annexin A11)
- TBC1D9B (TBC1 domain family member 9B)
- CCND2 (cyclin D2)
- DYNC1LI2 (dynein cytoplasmic 1 light intermediate chain 2)

Down-regulated or lower (111):
ITPR3 CCDC33 KCNH4 FXR2 ZNF451 CCDC40 DAXX PNLIPRP1 GAPDH KCNB2 SMARCC1 TIMM9 IKBKE ABHD2 ABCA5 CYTH1 DDX11 ZSCAN12 TSR3 ATP2B1 CREB3L1 PSG3 MYCBP CPE LOC100499177
CD3E SMNDC1 RAC2 BAZ1B BLTP2 GATA3 ZNHIT2 PIK3C3 CDH19 ICAM3 RBFOX1 PHAF1 AP3S2 DIPK2B IMPG2 PRY MACF1 CXCL12 ARF1 COX7C CPA2 LHX1 ARHGAP28 ZNHIT3 ACSL1
FBN1 AHCYL2 CDC42BPA AMPH CCL18 CX3CR1 ITIH3 IVNS1ABP DPP6 ZNF79 SESN1 ZNHIT6 IL12A ABCA6 IKBKB MBD2 ACKR4 ITSN1 ACOT7 POLR2K ACSBG1 TRMT13 FDFT1 BCAT1 KAT7
NFATC3 KIAA0319L NRAS ADCK2 HS3ST1 HESX1 HTR2C FAM13A ASB4 CPOX RB1 HSPA1A HSF1 INHBA RBM6 ECPAS ANAPC5 ADRB3 CLTB ABLIM1 C2 ATP2C2 IL16 HDAC6 DAG1
API5 APAF1 CYFIP2 EPB41L2 IL1R1 DCAF8 FERMT2 AOAH ZNF783 SMYD3 ABCG1
